Organism: Homo sapiens
Source: Enrichr library LINCS L1000 Chem Pert
Set type: genes differentially expressed after treatment with a drug or compound
Resource: https://clue.io/

Up-regulated or higher (24):
AKAP8L, ALDH1A1, ALDH2, B4GALT5, CD93, CES1, CX3CR1, DUSP3, EDNRB, EIF5A, FGFR3, FRMD4B, GET1, HSPA1A, IGFBP2, KRT4, MARCKS, MMP10, PSPH, SLPI, SPOCK1, TMSB15A, TNFSF10, YWHAE

Down-regulated or lower (26):
ADD3, APOD, ASCL1, CCL2, CCNB2, CD9, CHI3L2, CHST2, DCN, DUSP4, HPGD, IER3, ISG20, KDELR3, LGALS3, LPAR1, LXN, MSMO1, NQO1, PEG3, PGAP3, PROM1, SFRP1, SLC39A4, SNAP25,
ZFP36L2

Gene list: LJP005 SKBR3 3H-PD-0325901-3.33
